MIF
Homo sapiens, Enrichr library LINCS L1000 CRISPR KO Consensus Sigs

Set type: genes differentially expressed after knockdown, knockout, mutation or overexpression of the named gene
Resource: https://maayanlab.cloud/sigcom-lincs/#/Download

Up-regulated or higher (244):
ABCB1, ABHD6, ACKR1, ADAMDEC1, ADGRA3, ADH1B, ADH1C, ADI1, ADRA2A, AGPAT5, AKR1B10, AKR1C2, AKR1C3, ALCAM, ALDH1A1, ANGPT1, ANK2, ANPEP, AOC1, AQP1, ARHGAP17, ARL6IP1, ASPM, ATP8A1, BEX1,
BEX3, BTBD3, CA12, CA2, CA4, CANT1, CAV1, CCL19, CCL21, CCNA2, CCNG1, CCR7, CD302, CD36, CD69, CDC20, CDCA4, CEACAM5, CEACAM6, CENPE, CENPF, CHMP2B, CHN2, CHP2, CIAPIN1,
CKS1B, CKS2, CLCA1, CLEC2B, CLIC2, COG7, COMMD8, CPQ, CPVL, CRABP1, CSTA, CTSC, CTSG, CXCL12, CXCL14, DCK, DEK, DIO1, DMD, DMTF1, DNASE1L3, DNMT3B, DPYSL2, EFNB2, EGLN1,
EIF1AY, ERI2, F2R, F2RL1, FABP1, FABP4, FABP7, FANCI, FAR2, FCGBP, FHL1, FRZB, FUCA1, GALC, GATM, GCG, GGH, GINS1, GNG11, GOLGA8A, GOLGA8H, GPR18, GPRC5B, GREM1, GRIA2,
HBB, HBD, HHEX, HMGN3, HMMR, HPGD, HSD17B2, IARS2, IL13RA2, IMPA2, IQGAP2, JADE2, JAM2, KCTD9, KIF15, KPNA2, KRT1, KRT10, KYNU, LAPTM4B, LCMT2, LGALS4, LRP2, LSM5, LY75,
LYPLA1, LYZ, MAB21L1, MAB21L2, MAD2L1, MAGEA12, MAGEA3, MAGEA6, MAGI2, MAPK6, MARCKS, MAT2A, MDFIC, MEP1A, MFAP5, MMRN1, MS4A12, MT1F, MTCL1, MYBL1, NDUFA5, NDUFAB1, NETO2, NOL11, NOVA1,
NPIPB3, NPY1R, NR3C2, NRIP1, NRN1, OLFM4, P2RY14, PADI2, PALB2, PBX1, PCK1, PCLAF, PCNA, PDGFD, PHACTR2, PI3, PIGB, PIP5K1B, PLAC8, PLK1, PLOD2, PLS1, PLSCR4, POGLUT2, POSTN,
PRC1, PROM1, PTER, PTGER4, PTGS2, PTHLH, PTTG1, QRSL1, RAB32, RAB4A, RAMP3, RASSF2, RELN, RGS1, RNF138, RPA3, RPIA, RPS4Y1, S100B, S100P, SAR1B, SCG2, SCYL3, SEC11A, SELENOP,
SEMA6A, SEPHS2, SERPINE2, SFRP1, SI, SKP1, SLC26A3, SLC27A2, SLC39A14, SLC46A3, SLC4A4, SMPDL3A, SNCA, SNRPG, SNX11, SORBS3, SPDL1, SPINK4, SPINK5, SPRR1B, SRI, SYCP2, TENT5A, TFF1, TFF3,
TFPI, TIMELESS, TLK2, TMEM45A, TMX1, TPBG, TPX2, TSPAN13, TYRP1, UBL3, UGT2A3, UGT2B15, UGT2B17, UGT2B28, UQCRC2, VILL, XK, ZG16, ZWINT

Down-regulated or lower (244):
ABHD4, ACAT2, AHCYL1, ALOX5, AMDHD2, AQP9, ARG2, ARHGDIB, ASCC2, ASNS, ASS1, ATF4, ATP9A, BAMBI, BIK, BIN1, BMP4, BPHL, BTG2, CASP2, CAST, CBX6, CCL20, CCND2, CD52,
CD55, CD79B, CD9, CDKN1A, CEBPB, CEMIP, CFB, CHAC1, CHST15, CKAP4, COL5A1, COL5A2, COL9A2, COLEC12, COPS7A, CRISP3, CRISPLD2, CRK, CSGALNACT1, CSNK1E, CSRP1, CST1, CSTB, CTH, CTSZ,
CXADR, CXCL8, CYBB, CYP1B1, CYP4B1, DDIT4, DDT, DEPP1, DKK3, DOCK4, DOCK9, DPP4, DSP, EEF1A2, EFNA1, EHD3, EIF2S3, EIF3D, EIF5A, ENAH, EPHB6, EPHX1, FCGR2C, FGFR1, FGG,
FHOD3, FKBP11, FOLR1, FOSL2, FRS2, FXYD6, GADD45A, GALNT14, GAREM1, GBP2, GCAT, GLO1, GNPTAB, GPRC5A, GPX1, GRB7, HLA-DQA1, HMOX1, HSD11B1, HSPA12A, HSPA1A, HSPA6, ID3, IFI6, IFITM1,
IFITM2, IFITM3, IFT27, IGFBP1, INHBA, ITGA10, ITM2C, KLF6, KRT13, KRT15, LAMB3, LCN2, LDOC1, LGR5, LIMCH1, LRRC15, LY6H, LYPD1, MAST4, MBOAT7, MDK, ME3, MICAL2, MIF, MLLT11,
MLPH, MMP10, MMP7, MTMR3, MYH10, MYLIP, MYO6, MZB1, NAGK, NBL1, NPAS2, NPTX2, NPTXR, NUDT4, NVL, NXN, OGT, ORM1, OSBPL10, PAEP, PAGE4, PALM, PDGFA, PDGFRA, PDZD2,
PDZK1IP1, PFKM, PGGHG, PIEZO1, PITPNB, PLAAT4, PLEKHA5, PLEKHF1, PLK2, PLPP3, PLPPR1, PMAIP1, PMEPA1, PMM1, POU2AF1, PPFIBP1, PPP1R15A, PPP1R3C, PSAP, PSPH, PTN, PTPRCAP, PTPRD, PTPRE, PXDN,
QPCT, RAB15, RAB5B, RALA, RBFOX2, RCBTB2, RGS4, RHCG, RHOB, RIPK4, RNF43, RXRA, S100A2, SC5D, SDC3, SEC14L2, SERINC5, SERPINA1, SERPINA3, SERPINB1, SERPINB9, SFRP4, SFTPA2, SFTPC, SFTPD,
SH3TC1, SHC1, SHMT2, SIRT3, SIX1, SLC34A2, SLIT2, SNAI2, SOD2, SPOCK1, SPOCK2, SST, ST6GAL1, SULF1, TACC2, TACSTD2, TBL1X, TBX3, TCF20, TESC, TFAP2C, THBS2, TLR4, TNFSF10, TRIB2,
TRIB3, TRIOBP, TSPO, TUG1, TXNIP, TYMP, UBE3C, VAMP8, VTCN1, WASHC4, WLS, WNK1, WSB1, WWC3, XRCC6, YBX3, YPEL5, ZHX2, ZSCAN18
